Organism: Homo sapiens
Source: Enrichr library L1000 Kinase and GPCR Perturbations
Set type: genes differentially expressed after knockdown, knockout, mutation or overexpression of the named gene
Resource: https://clue.io/

Up-regulated or higher (300):
MMP24, PRPH2, BAIAP2L2, SIGLEC8, PDX1, CD209, THBS3, FETUB, ACAD10, HSPA4, ZBED4, CEP295, AKAP10, MAU2, ELL, NEU3, PDE12, KIR3DS1, PCYT1B, ALG13, PIGB, CRELD2, RPL21, TRABD, SLC16A8,
AGPAT1, ALOXE3, OR10J1, CHRNE, RGS6, RBM41, HIRA, SH2D3C, NOP14-AS1, MIEF1, KEL, EPHB1, SMNDC1, AAK1, PHF7, CSDE1, PPP6R2, KCNIP2, SPIN1, CDK13, TM2D3, CHRNA10, DENND1C, DNAJC4, MASP2,
EPN2, EPHX3, YIPF2, NPY4R, GPR21, ZFTRAF1, CCNA1, HOXB3, DESI1, RRP9, GRM6, CTIF, CCL7, HEYL, KHDRBS2, THPO, ACKR4, GNL1, STAM2, ATG12, TCF20, ROPN1B, ADAMTSL4, DALRD3, ALX3,
KIR3DL3, GRTP1, SATB1, ZBTB44, RPUSD2, RPS2P45, INSRR, RPL4, DEF6, GALNT8, XRCC6, KRT19P2, USP22, DNAI2, CACNA1E, TTC38, NBR2, PNPLA2, NME6, MFSD12, SCNM1, TAF7, PCDH1, PRRG3, SLC44A1,
ADRA2C, GPER1, NRDE2, SCN8A, TNP1, ILF2, SLC1A1, P2RX1, TRIM21, BAIAP2, SPRR2C, TTLL12, ABHD14A, RREB1, SIX5, TTC4, ITIH3, OR2H2, CACNA1G, DRD5, SP110, TBR1, CLDN16, MAPK7, PRKG1,
SLC4A3, NTN3, KIF26B, TAB1, GDE1, PUM3, ZNF154, MYO16, CHRM2, DCTN1, LOC100294145, DICER1, RANBP1, DNAH2, TAS2R3, GTF2A1, GPATCH2, MLL4, TREX2, ANKMY1, PCDHA2, ADAT1, H2AC4, ADGRF1, GPRIN2,
IDO1, TMEM8B, ZNF212, LTB4R, OR10H1, PODNL1, SH3GLB2, NCR2, PCDHGA8, LOC646934, MICAL3, CXCR2, PDCD11, CCR3, SEMA6B, SDHD, XIAP, FUT1, S1PR5, RHCG, CFAP46, MAFK, CROCCP3, CAPN3, SNCAIP,
NCR3, PRKCQ, USP29, TBX5, FLI1, LAGE3, PRR14L, SHANK1, HEMK2, PES1, LOC79015, ZMYM1, CHRNB4, ZNF787, BICD2, MGAT3, RAD1, ATP11B, TLX2, PMS2P3, SP2, MTRF1L, PCDHA6, ONECUT1, TAS2R1,
PKD1, SMIM7, FAM50B, EIF3M, ATXN10, RFX3, RS1, DUSP7, FLCN, NCF4, ATG10, MYL5, NFYC, EPB41L5, NCAPH2, C22orf46P, MAPK8IP3, FGF21, ARPP21, TBC1D22A, TRMT1L, PAOX, KLHL21, RPL13A, LRRC42,
FYCO1, KLHL24, GADD45GIP1, PKLR, FLJ11292, IGHA1, HR44, SULT2B1, SMU1, SLC22A7, CNR2, TOB2, TUBA8, ADAMTS7, TSKS, MORN1, CSH1, CEACAM3, MED17, ZNF74, LYPLA2, PRDM14, KANK3, USB1, DMC1,
CLCA1, NEUROG3, PML, MYCT1, ENG, NUP58, RBM4, MSMB, PIGQ, RASAL2, ROM1, OPA3, ADORA1, PKP2, RANGAP1, RBL2, MAST1, PRRC2A, EVX1, FCHO1, HES2, IL36G, RLBP1, INSR, NISCH,
ZFPL1, ZNF180, LIN37, ZNF334, CRX, YWHAH-AS1, SLC8B1, ELSPBP1, ATP8B3, PACS2, AFF2, SRSF8, CATSPERZ, KCNB1, EHMT2, TBXA2R, MYF5, PSG7, POLR1C, PLA2R1, CD84, FGF5, ZC3H7B, PTCH2, FN3K

Down-regulated or lower (300):
ABI1, ACKR2, ACTL7A, ADAM12, ADAM22, ADAMTS9, AGTR2, AIFM1, ANAPC13, ANKHD1, ANKRD40, ANO10, APBA1, APC, APPBP2, ARHGEF12, ART1, ATP1B2, ATP4A, ATP5IF1, AVPR1B, BCS1L, BLMH, BLTP1, BMP1,
BRCA2, BRD7, BTBD7, C12orf43, C1orf105, CACNG4, CAMKMT, CAPN10, CAPN6, CAPZB, CBR1, CCDC33, CDC25A, CDC25C, CDC5L, CEACAM21, CEBPA, CENPC, CENPI, CHEK2, CHRNB3, CILP, CLIP1, CLSPN, CLSTN1,
CNPY2, COLGALT2, CORO7, COX7C, CRKL, CRYZ, CSRNP3, CTDSPL, CTSL, CXCL2, DCUN1D4, DGCR11, DHFR, DIMT1, DIPK2B, DMTF1, DNAJB6, DNASE1L2, DONSON, DPH2, DPP3, DSCC1, DST, DUSP3, EEF1A1,
EEF1G, EHMT1, ELL2, ELMO1, EMC1, ERCC8, EVI2B, EZH2, FANCC, FAU, FBXO34, FGF16, FHL3, FLOT2, FRS2, FRS3, GALNT1, GDF9, GET1, GFOD1, GGPS1, GHRHR, GINS3, GIP, GLB1,
GLT8D1, GLUD1, GNAS, GNL3LP1, GOLGA2P5, GOSR2, GRAMD1B, GRIA3, GRM7, GRM8, GSR, GSS, HAP1, HAUS4, HAVCR1, HEATR3, HEXA, HEY1, HLA-DRB1, HNF1B, HOXC13, HS2ST1, HS3ST3B1, HSBP1, HSD17B3,
HTR6, IDI2-AS1, IGHG1, IL1RAPL2, IL21, IPO8, IQCB1, IQSEC2, ITGAE, KATNA1, KCNC3, KCNE5, KCTD9, KIAA0586, KIT, KRT36, KRT37, LARP7, LMO1, LOC100131532, LOC100499177, LRRFIP2, LSM5, MAP4, MBD4,
MFAP3, MFN1, MIA2, MIOS, MLN, MON2, MPP3, MPZL1, MRM2, MRPL3, MTMR2, MTNR1B, MTREX, NACA4P, NANS, NCK2, NCS1, NDUFA2, NELFCD, NELL1, NFKB1, NIPBL, NKX2-2, NME8, NOS1,
NOVA1, NUP205, NUP42, NUP93, OAS3, OBSCN, OR1F2P, OSGEPL1, PACC1, PAN2, PDE1C, PDE4D, PDHB, PDLIM3, PHEX, PHLPP2, PHOX2A, PHTF2, PIGC, PIGK, PIGO, PIK3C3, PIK3R3, PLA2G4A, PLK1,
PLXNA3, POU6F1, PRKAA2, PRKAG2, PSMA3, PTPN13, PTPRJ, RAB1A, RAB22A, RAB27A, REG1CP, RINT1, RNF103, RPA2, RPL27, RPL41, RPL9, RPN1, RPS15A, RPS26, RPS3A, RPS4X, RPSA, RRAGD, RRP15,
RRP8, RTRAF, SAXO6, SCAF8, SCAND2P, SCCPDH, SCNN1G, SCP2, SCTR, SEC13, SGCD, SGK2, SHOC2, SIDT2, SLC25A13, SLC2A8, SLC35B1, SLC35F2, SLC35F5, SLC35F6, SMIM2, SMOX, SNAP23, SNAP25, SNX17,
SOX2, SP140, SPCS1, SRSF10, SSBP2, STAT2, SYNCRIP, SYT2, SYTL2, TAF5, TCL6, TEP1, TES, TEX28, TGFBR2, THAP11, TIMELESS, TIMM9, TIMP2, TLK1, TMEM140, TMEM214, TMEM248, TMEM50A, TMX4,
TPGS2, TRAF4, TRAK2, TRH, TUBA1B, TUBA1C, TUBG2, TYMS, UBC, UBE2L6, UBXN4, UQCR10, USP47, UTP11, UTP18, VENTX, VPS50, WAS, WDR48, YAF2, ZDHHC6, ZMYM4, ZNF510, ZNF614, ZNF671

Gene set: LPAR5 knockdown 96h A375
